# CPC006 DV90 6H-bay 11-7821-10.0

Organism: Homo sapiens
Source: Enrichr library LINCS L1000 Chem Pert
Set type: genes differentially expressed after treatment with a drug or compound
Resource: https://clue.io/

Up-regulated or higher (81):
ACBD3, AFF1, AHCYL2, ANGEL2, APBB2, APEH, ARHGEF10, ARL2BP, ATP6V0A1, ATP8A1, AURKA, B9D2, C11orf71, CAPN10, CASP6, CCDC59, CCL25, CDH10, CEP72, CEP85, CEP97, CLEC16A, COL4A3, COPS7B, CTSS,
DAPK1, DICER1, DNAJC9, DPF2, DTNA, DTX2, EGOT, ESYT1, ETAA1, GRM4, HAVCR1, HBB, HNF4G, HSP90B1, IL12A, IL6ST, ITGB3, ITGB5, ITIH3, JMJD7, KCNK5, KCNQ1DN, KIAA0509, KRT10, KRT31,
LGALS8, MAP4K1, MEAK7, MEST, MFNG, MOG, NOX1, NPR2, NREP, NRXN2, OR10J1, P2RY2, PCLAF, PDE4DIP, PPFIBP2, PPIA, PPIB, PRCP, PRR14, PTK2B, PTPN21, PTPN22, RACGAP1, RBCK1, SIRT3,
SYT1, SYT11, TBPL1, TCF12, TCF3, TFPI

Down-regulated or lower (55):
BCR, MIIP, HLA-DRA, AQP1, ESS2, NGRN, GCG, P4HA2, CLDN7, DSP, ASGR2, AXIN1, CDC14B, NALF2, GOLPH3L, TMEM230, RNH1, EMC7, ARHGAP35, AP3S2, CHD3, APMAP, ASCL1, APOC4, CCHCR1,
CAPRIN2, ECEL1, ABCC6, BBS4, ATXN7L1, ZXDB, AHNAK, HOXA11, LYN, ASF1B, DHRS2, ELK4, ZXDC, BTC, XPO7, PIK3CA, ASPM, CDK10, ATF7IP, ANGPT2, EHD1, ASMT, ENPP1, SGF29, PHKB,
ETV5, DENR, GPAA1, ATXN10, APOD
